GSE158632 3 V 0 OXYQUINOLINE HUMAN
Homo sapiens, Enrichr library RummaGEO DrugPerturbations 2025

Study: GSE158632
Set type: genes differentially expressed after treatment with a drug or compound
Resource: https://rummageo.com/

Up-regulated or higher (915):
SRPRA, UGT1A10, HECA, SLCO4A1, PKIB, TMEM214, OASL, VPS18, POLD1, SPINT1, PLA2G4C, PRRC1, PKN1, IL1RN, KIAA1958, MICOS10-NBL1, RBPMS2, CCNL1, DIP2A, TRIM56, TMEM65, ZNFX1, WLS, TNIP1, JUP,
DERL1, ARHGEF10L, MRNIP, TPCN1, OAS1, PWWP2B, S100A6, DUSP3, VEGFB, FXYD5, ABHD12, IL15, RNF19B, KLK11, DUSP22, NSDHL, DMXL2, P4HA2, TMEM259, ADCY4, GSN, SP100, POLD4, ILRUN, EXOC8,
MKNK1, AARS1, SLFN5, DIAPH2, SLC16A3, PSMB10, AKR1C2, YPEL3, PITPNM1, CALU, SLC40A1, P4HA1, GAPDH, AHCYL1, ALS2CL, OSBP, FLYWCH1, CSNK2A2, PML, PARP14, LIPG, NCOA3, MGAT4B, PRKD2, FAM219A,
PEAR1, NPAS2, IFIT2, PTGR1, ASAP3, STT3A, TSKU, MAST2, OTUD3, ATP6V1D, TULP3, ZNF165, ATL1, HMGA1, MUC13, GNAS, COXFA4L2, FRY, SRXN1, BBC3, ZNF292, ST14, DGKE, TINAGL1, PIP4P1,
CREBRF, AMBRA1, ALDOC, AGRN, PJA2, MYO18A, POFUT2, DVL2, PFKFB2, AHNAK2, IDS, GNB5, GBP4, CACNB3, AP5B1, TRAF7, HIP1, FOXO4, SLC9A7, UPP1, ATG2A, LIMK1, CDHR5, AP3D1, KIAA1671,
GULP1, PDIA6, SLC9A2, GPX2, OSGIN1, PRSS12, SRSF4, PDK3, FNIP2, PPP6R1, CALB2, RIPK3, CTSB, PANK3, YPEL5, DDRGK1, SLC6A6, SEZ6L2, RNASEK, APLP2, MAP2K2, NUCB2, LACC1, KLK10, NPC1,
HSD17B7, IRF9, PTBP3, MVP, CLSTN1, PINK1, BBX, ALDH3A2, RTN4R, UBXN6, BLOC1S3, SLC45A4, ZSWIM8, ZNF775, LYST, CREB3L2, SEC24A, HID1, TOR4A, SEC14L1, ANKRD9, LPIN1, RNF11, TNFAIP2, NFKBIB,
AKR1B10, MKRN1, IFNGR2, USP35, CCNI, TKT, SLC16A4, UBL4A, TXNRD1, ITGAV, PPP1R11, SLC44A4, VAT1, ARFGAP1, OSBPL2, FDPS, SLC33A1, EPB41, PSMB8, ABCA7, NPHP4, ALS2, CTTN, ABHD2, SSR2,
HELZ2, LPCAT4, GNPDA1, ZNF516, SDCBP2, IL32, ACD, CRABP2, SEC24D, LINGO1, AHDC1, TAGLN2, KPNA6, ZBED6, RAB43, TXN2, MYO5B, H1-10, ATP6V0E1, SEC61A1, UNKL, DOCK6, ATXN2L, SPAG9, DCAF8,
PPM1J, ACACA, ARFGAP3, RNF138, ATG9B, FOXK2, NEURL3, SLC67A1, MVD, IRF7, PNPLA6, FA2H, TANC1, SYT13, AGPAT4, ICAM1, LRP8, ATP7A, PPP1R13L, RSRP1, CRIP2, B4GALT3, GRB7, EDEM1, PPM1H,
AKR1C3, CCDC9, FASN, ARF4, DAND5, MTSS1, SLC25A22, BAIAP3, WDR81, MANF, LHFPL2, KLHL5, CEACAM1, ADAM17, MPP7, RRAGC, EMP3, ASPH, MAPK8IP3, EGFL7, HLA-C, DNAJC12, HYAL3, ELOVL7, MFGE8,
WIPI1, TMEM53, RAB25, LAMC1, PADI1, PLEKHA4, PDXK, PPIB, DDX60, IFIH1, BAHD1, MICA, RRAS, ARMCX3, NPLOC4, GDI1, SSR1, C9orf72, PDIA3, SLC29A4, MAP4, PDIA5, JMY, NPC2, REXO2,
SYNGR3, DNAJC3, SEC14L3, TOLLIP, FOXK1, GGA2, IGFBP6, GSDMB, GSR, EGLN2, CXXC5, SEC24C, AP5Z1, UBD, MYO9B, SCD, CAPN2, HSF2, OSTM1, PRSS8, SPNS2, IRF5, RBCK1, SDCBP, HAGH,
SOAT2, SPSB1, TMED7-TICAM2, WDTC1, BHLHE41, TBC1D17, RNF24, NECTIN4, PRSS23, MROH1, ATP6V0D1, TAC4, PROX1, NFKBIA, EPHX1, APOH, APOL1, CLN8, WBP2, ANKHD1, PHKA1, GAN, ELMO3, MAP3K2, PHF1,
TBC1D10A, KCNK6, UBR4, KCTD7, ARHGEF18, ITPKA, SND1, ACTN4, PPARA, STAT5A, MAFG, NAMPT, GOLGA6L9, ITGA3, ERP44, PRICKLE1, CDT1, TCP11L2, IL15RA, ZNF526, FEM1C, PLD3, SEC61B, WNT7B, RANBP6,
TOM1, CAPN5, LACTB, HPS4, MAN1A1, HLA-B, AHCYL2, ADGRB2, RHEB, SYT7, GMPPB, OSBPL9, MTMR3, ST6GALNAC4, IGSF3, AGAP1, SQSTM1, POLM, AMFR, SMIM14, TRIM31, TUBB3, PIM3, HLA-F, COL20A1,
TLDC2, RPL36AL, EEF1A2, CEACAM5, SLC25A15, ACSS2, AXIN1, EMSY, ZDHHC9, SPECC1, LCORL, HCN3, PER1, STX3, ZDHHC18, SEL1L3, CYP2R1, RAB4B, SLC17A5, ATP1A4, FNDC3A, RWDD2A, MARK4, APOL6, SIPA1,
HDLBP, SYVN1, DNAJB2, CD63, APOL2, SPRING1, PROCR, LOC112694756, TRAFD1, PIP5K1C, BLACAT1, CLCN7, KIF16B, DEDD2, SURF4, GAK, DNM1, QSOX1, NHSL3, SERP1, P4HB, NHERF2, GOLGA3, SIRT2, CYP51A1,
SLC38A1, SEMA3B, ZC3HAV1, GMPPA, SLC39A7, NINJ1, ACTG1, AP2A1, TSPAN3, NPNT, HPCAL1, NSMF, PGM3, NUFIP2, TSC22D4, CEACAM7, ARAP1, KPNA7, MNMIP1, KIAA0513, LAMP2, CTIF, FTL, ZSWIM4, C1D,
B4GALNT1, ARHGAP27, SLC28A3, PHF21A, HSP90B1, AKR1C1, MGAT5, GCLM, AXIN2, SKAP2, FAM50A, GNS, PTAR1, FKBP14, FMR1, CAMK2D, RNF43, ATG9A, TGM2, CXCL10, CIC, H2BC21, RNF31, YKT6, NAA80,
ATG4A, HYOU1, RNF187, EEF2, ARFIP2, PLP2, CLCN6, AKAP17A, CUL7, TTBK2, PADI2, SH3GLB1, PTGES2, KREMEN1, ZNF143, PKP3, GOLGA4, NFE2L1, ACSL1, ZNF282, SREBF2, NT5C3A, SLC25A28, MTHFR, BIRC3,
S100A9, HSF4, PLEKHG6, SERINC2, HSD17B12, NQO1, ITGB1, PPP2R5B, TRANK1, PRKCA, ERO1A, MAP3K9, DOK7, LMBR1, GPR153, TMBIM1, VWA7, MMP7, LIF, MVK, KLHL21, GPR137, RNF213, CCDC9B, LGALS9,
CA12, NCR3LG1, SUN1, MADD, CA9, ALG2, DNAJC10, BHLHE40, ITGB4, SLC25A29, EFHD2, PCDHB16, OGFR, TBC1D20, GTPBP1, HLA-E, TSC1, TNFAIP3, ADAM8, PIR, TBC1D2, SERPINE2, RASA4B, QPCTL, COL9A3,
NAT8, FNIP1, CARD19, PHC3, DENND3, ABCB6, ISG20, SBF1, VSIG10L, FAM114A1, DSTN, CD276, LIPH, TP53INP2, TOP3B, ZNF467, CYFIP1, PTPRF, GUCD1, KDELR1, HLA-A, RPN1, LEMD2, ANKRD22, MYH14,
IBTK, CLK3, VPS13C, ITPKC, CAPZB, PPM1K, RAB40B, IDI1, ARHGEF28, CD58, IRS2, ZBTB5, LRSAM1, SCYL1, ARF3, SLC2A12, PFKP, B2M, LDAF1, SLC71A2, TMUB1, CYP4F11, STT3B, BRWD3, TMED10,
GPD1, SLC27A2, SFTPA2, UAP1L1, TNFRSF6B, KLHDC7B, IGSF9B, IGF2R, ABHD4, MYDGF, MKNK2, PLCXD2, MIB1, RAD9A, NLRC5, LMAN1, BTAF1, CMIP, IL4I1, TMEM184B, RBM33, AKAP8L, MAGT1, MOB3C, XAB2,
CD68, MAP3K11, VCP, RLIM, NFKB2, APOBEC3B, MAX, NXPH4, NIPA1, SH3D19, S100A11, SAMD4B, SEL1L, ERG28, FICD, KLK6, PCYT2, P2RX4, IRF2, N4BP3, RELB, PRR5L, WFS1, GPX4, PLPP3,
CD274, FRMD5, TBC1D16, FTH1, SELENOW, BAZ2A, SMPD1, IFIT3, RAB7A, TBX19, ACTR1A, PGAP6, ITGB6, DHRS3, MORF4L2, KRT19, CBFA2T2, SH3BGRL3, SLC41A1, IKBKG, CNNM2, ZHX2, SLC67A2, CSTB, ARL8A,
HDAC5, GNA15, MRGBP, LAMA4, SPAG4, ATP2A3, ICOSLG, RNF114, PLIN3, HMOX1, XRN1, DBNDD1, SMIM29, CPEB4, PDIA4, MMAB, PLEKHA1, SULT2B1, INSIG1, HSPA5, IGF2, PKM, CDC42BPB, COL17A1, PREB,
SEC14L2, MAP4K5, SPIRE1, OPTN, CKS1B, YOD1, GRN, GLRX, MON1B, SLC25A1, TRIM25, FDFT1, TICAM1, CHPF, LPP, CRY2, NR6A1, CAPN8, GPX3, SHFL, ATG16L2, PIEZO1, TNFRSF14, DPP9, FNBP4,
KIFC2, SREBF1, TMPRSS4, TALDO1, PTPN3, HBP1, TMEM106B, BHLHA15, ISG15, ZBTB11, SRRM1, MTMR4, ERLEC1, HPS3, FBXO46, METAP1, CHORDC1, TREX1, UFD1, KRT8, SCARB2, ECM1, ACADVL, SBNO2, HOOK2,
TAPBP, CYSTM1, TENT5C, MLPH, RAB11FIP4, RDH11, MICALL2, GK, APLP1, S100A14, TRIM5, TESK1, MAPRE3, EEIG1, GRINA, CALR, LAMC2, ITGAM, SFXN3, TIMP1, GBP2, ATP9A, CTSD, SLC20A1, UVSSA,
P2RY2, CEP85, ADAM19, PHGDH, RASSF6, CDK2AP2, HSD17B4, ACLY, MSMO1, BICDL1, BMP4, SERPINA1, ERC2, GALNS, SLC22A5, PNRC1, WSB2, GPSM1, C6orf136, PDP2, WNT2B, TMEM41B, SLC6A8, GUSB, PLEKHB2,
TTC9, TJP3, CYP4F3, SLC5A3, ARF1, ANKRD12, CDKN2A, CANX, PTPRJ, PLXNA3, RAB5B, VDR, TMPRSS13, TCIRG1, SPNS1, CLIP2, TIMP2, TGFB1, KDELR2, BLVRB, ATOSB, BTN3A1, MAP1S, DNM2, LONP1,
KLHL24, ECE1, GOLGA2, COPG1, CAMKK1, LRP10, CD82, CIB1, GAB2, CEP152, MYO6, FAM3C, PELO, STAT2, ITPR3, GPC1, STARD4, EPAS1, NBEAL2, CFB, BMF, SSR3, SAT2, DHCR7, HS1BP3,
GLCE, ACTN1, PRSS22, PLEKHA8, RELL2, GNB2, CHKA, BCL9L, IFIT5, SLC12A7, USP32, PANX2, HMGCS1, RHOG, RHOC, RIPOR1, HMGXB3, RAB22A, NCAPG, IL2RG, DGKD, CSF1, MTMR11, FLCN, LASP1,
ZNF841, DDR1, GPRC5C, NEBL, GCLC, PMPCA, GABARAPL1, DENND4C, AKT2, COL16A1, STN1, PATL1, ENO2, CEACAM6, PFKL

Down-regulated or lower (1647):
AAR2, AASDHPPT, ABCC4, ABCE1, ABCF2, ABITRAM, ACAA1, ACAD9, ACADM, ACBD6, ACP3, ACP6, ACSM3, ACSS1, ACY3, ADAM22, ADAM28, ADAMTS6, ADAT1, ADCY8, ADD3, ADGRG6, ADH1C, ADH6, ADNP,
ADRA2A, AGK, AGL, AGMAT, AGPS, AHR, AIFM1, AIFM3, AIMP1, AIRIM, AJUBA, AK8, AK9, AKAP7, AKAP9, AKR7A3, AKR7L, ALDH1A1, ALDH5A1, ALDH7A1, ALG1, ALG6, ALG8, ALKBH8, ALYREF,
AMBP, AMOTL2, ANAPC1, ANAPC15, ANAPC4, ANAPC7, ANGEL2, ANK3, ANKEF1, ANKMY2, ANKRD16, ANKRD26, ANKS6, ANP32A, ANP32B, ANXA13, ANXA4, AP3M1, APEH, API5, APPL2, AQP3, AQP5, AQR, ARF6,
ARFGEF1, ARHGAP1, ARHGAP11A, ARHGAP23, ARHGAP45, ARHGDIB, ARHGEF26, ARID1A, ARID1B, ARID2, ARID5B, ARL14, ARL15, ARL4A, ARL6, ARMC5, ARMC6, ARMC9, ARMCX4, ARPIN-AP3S2, ARSJ, ASAH2B, ASCL2, ASPM, ATE1,
ATF7IP, ATIC, ATL3, ATOH1, ATP11A, ATP1B1, ATP2C2, ATP5IF1, ATP5MF, ATP6V1B1, ATP6V1E2, ATPSCKMT, AUNIP, AURKA, AUTS2, AVIL, B3GALNT2, B3GALT6, B3GALT9, BAG2, BANK1, BCAS1, BCAS2, BCCIP, BCKDHB,
BCL2L1, BCLAF1, BCOR, BCS1L, BDH2, BDP1, BECN1, BEND3, BICD1, BIRC5, BLOC1S6, BMS1, BOLA2-SMG1P6, BOLA3, BORA, BORCS7, BPTF, BRCA2, BRCC3, BRD7, BRIP1, BRIX1, BRMS1L, BTBD16, BTBD3,
BTF3L4, BTG2, BUB1, BUB1B, C10orf88, C11orf58, C17orf75, C1orf21, C1orf226, C1QBP, C1QTNF8, C21orf58, C21orf91, C2CD5, C2orf72, C5orf24, C5orf34, C8orf33, C9orf152, CACNA1D, CACYBP, CALM2, CAMKMT, CAPN9, CAPRIN1,
CARD9, CARS2, CASC3, CASP6, CAVIN2, CCAR1, CCDC112, CCDC125, CCDC138, CCDC170, CCDC18, CCDC198, CCDC25, CCDC34, CCDC50, CCDC59, CCN2, CCNA2, CCNB1, CCNB2, CCND1, CCNJ, CCP110, CCT2, CCT5,
CCT7, CD200, CD44, CDC123, CDC14A, CDC20, CDC27, CDC37L1, CDC42EP1, CDC42EP3, CDCA7, CDCA7L, CDCA8, CDH19, CDK5RAP2, CDKN3, CENATAC, CENPA, CENPE, CENPF, CENPI, CENPK, CENPL, CENPU, CENPV,
CEP120, CEP192, CEP41, CEP55, CEP78, CEP83, CERS6, CFAP298, CFAP44, CFAP92, CFAP97, CFTR, CGGBP1, CGREF1, CHAC1, CHAC2, CHAMP1, CHCHD7, CHD1L, CHID1, CHML, CHMP6, CHPT1, CHRM3, CHSY1,
CIAPIN1, CILK1, CIP2A, CISD3, CKAP2, CKAP2L, CKAP5, CKB, CLDN1, CLDN2, CLEC3A, CLIC5, CLN6, CLRN3, CMSS1, CMTM3, CNOT10, CNPPD1, CNPY2, CNST, CNTRL, COA7, COG2, COL27A1, COMMD2,
COMMD3-BMI1, COMMD7, COQ2, COQ3, COQ7, COX20, CPSF2, CPSF3, CPSF6, CPT2, CRACR2A, CRCP, CREB3L1, CREB5, CREBBP, CRIPTO, CRLS1, CRNKL1, CRYBG1, CRYZ, CSE1L, CSRP1, CSTF2, CTBP2, CTCF,
CTDSP1, CTDSPL, CTNNBL1, CTSC, CTSE, CUEDC1, CUL1, CUL4A, CWC15, CWC27, CXCR4, CYP4V2, DACH1, DARS2, DCLRE1A, DCPH1, DCPS, DCTN1, DCTN5, DDC, DDI2, DDIAS, DDX1, DDX10, DDX18,
DDX27, DDX42, DDX46, DDX51, DDX52, DDX56, DECR1, DENND5B, DENR, DEPDC1, DEPTOR, DGCR8, DHFR, DHFR2, DHX33, DHX36, DHX37, DHX40, DHX9, DIDO1, DIS3L, DKC1, DKK1, DLAT, DLGAP5,
DMKN, DNAAF11, DNAAF4, DNAH3, DNAJB1, DNAJC11, DNAJC2, DNAJC22, DNAJC5, DNM1L, DOCK5, DPH5, DPP4, DPY19L4, DPYSL2, DROSHA, DSCC1, DTYMK, DUS4L-BCAP29, DUSP12, DUSP6, DYNC2H1, DYNLL1, DYNLL2, DZIP3,
E2F2, E2F8, EARS2, EBAG9, EBNA1BP2, EBPL, ECHDC1, ECT2, EDN1, EEF1AKMT1, EFNB2, EGR1, EGR2, EHF, EHHADH, EIF1AX, EIF2AK4, EIF2B1, EIF2D, EIF2S3, EIF3B, EIF3J, EIF5, ELAC2, ELMOD2,
EML4, ENAH, ENC1, ENOSF1, EP300, EPB41L2, EPB41L4A, EPC1, EPC2, EPHA2, EPHB3, EPHB4, EPPK1, ERCC6L2, ERI2, ERN2, ESCO2, ESD, ESF1, ETF1, ETV1, EWSR1, EXOSC10, EXOSC2, EXOSC5,
EXOSC9, EXTL2, F2R, F2RL1, F5, FAIM, FAM111B, FAM120B, FAM133B, FAM13B, FAM149A, FAM216A, FANCC, FARSB, FASTKD1, FASTKD2, FASTKD5, FBP1, FBXL3, FBXO28, FCF1, FCGBP, FERMT1, FERRY3, FFAR4,
FGD3, FGF9, FKBP3, FKBP9, FKTN, FLRT3, FNBP1L, FOLR2, FOS, FOXA1, FOXA3, FOXP4, FOXQ1, FRA10AC1, FRAS1, FRYL, FSAF1, FSIP2, FTSJ3, FUBP1, FUNDC1, FUS, FUT4, FXN, FYN,
G3BP1, GABPA, GABPB1, GABPB2, GABRP, GALNT15, GANC, GAR1, GART, GASK1A, GATA2, GATAD2A, GATB, GATD3, GCFC2, GEN1, GFM1, GFM2, GFUS, GGCT, GGT6, GINS3, GJC2, GLB1L, GLRX2,
GLT8D1, GLYR1, GMCL1, GNAI1, GNL3L, GNPNAT1, GOLM1, GOPC, GOSR1, GOT2, GPALPP1, GPAM, GPATCH4, GPM6B, GPRC5A, GPSM2, GPX8, GRAMD1B, GRB14, GRHL2, GRSF1, GRTP1, GRWD1, GSE1, GSPT1,
GSTO2, GTF2A1, GTF2H3, GTF2I, GTF3A, GTF3C4, GTF3C6, GTPBP10, GTPBP4, GTPBP8, GTSE1, GUF1, H2AZ2, HADH, HARS1, HBEGF, HCAR1, HDAC2, HEATR1, HEBP2, HELLS, HEMK2, HENMT1, HEPACAM2, HES6,
HEXIM1, HGH1, HIBCH, HIPK2, HIRIP3, HMGB1, HMGB2, HMGB3, HMGCS2, HMGN5, HMMR, HNF1A, HNF1B, HNF4G, HNMT, HNRNPA0, HNRNPA1, HNRNPA3, HNRNPH1, HNRNPM, HNRNPR, HNRNPU, HNRNPUL1, HNRNPUL2, HOXA10,
HOXB3, HOXB5, HOXB8, HOXB9, HOXD13, HPDL, HPGD, HS3ST1, HSP90AA1, HSPE1, HTATSF1, HYLS1, IBA57, ICMT, ID1, ID2, IFRD2, IFT122, IFT38, IFT46, IFT56, IFT74, IFT80, IFT81, IFT88,
IGSF10, IHH, IL13RA1, IL20RB, IL33, IL36R, ILF2, IMPDH2, ING3, ING5, INO80, INTS13, INTS14, INTS6, INTS8, IPO11, IPO4, IPO8, IQGAP2, IRF2BP2, IRS1, ISG20L2, ISL1, ITFG2, ITGA1,
ITGA2, ITPA, ITPR2, IVD, IVNS1ABP, JADE1, JDP2, JPT1, JRK, JRKL, JUN, KANSL1, KANSL1L, KCNE3, KCNJ3, KCNMB3, KCTD12, KCTD3, KDM4A, KHDRBS1, KIAA0586, KIF11, KIF12, KIF13A, KIF14,
KIF15, KIF18A, KIF20A, KIF20B, KIF21B, KIF23, KIF24, KIF3B, KIF4A, KIF5B, KIFBP, KITLG, KIZ, KLF10, KLF3, KLF5, KLHDC4, KLRC3, KMT5A, KNDC1, KNL1, KNSTRN, KRCC1, KRI1, KRR1,
KRT23, L3MBTL2, LACTB2, LANCL1, LANCL2, LARP4, LARP7, LARS2, LAS1L, LATS1, LBR, LCLAT1, LCMT2, LCOR, LEO1, LFNG, LGR5, LIN9, LLPH, LMBRD2, LMNB1, LMNB2, LMO4, LOC102724023, LOXL1,
LPAR6, LRATD1, LRATD2, LRIF1, LRIG1, LRR1, LRRC31, LRRC40, LRRC61, LRRCC1, LRRK1, LSM5, LTO1, LTV1, LXN, LY75-CD302, LYAR, LYPLAL1, LZIC, MAB21L3, MAD2L1, MAGOHB, MAK16, MALRD1, MAML1,
MAML3, MAOA, MAP2K6, MAP3K20, MAP3K5, MAPDA, MAPK1IP1L, MAPKAPK5, MARCKSL1, MASP2, MAT2A, MATN3, MAZ, MBD4, MBIP, MBNL1, MBNL3, MBTD1, MBTPS2, MCCC2, MCL1, MCM4, MDN1, MECOM, MED17,
MED29, MEIS2, MEPCE, METAP1D, METTL25, METTL8, MEX3A, MEX3D, MGAM2, MGLL, MGST2, MICU2, MIMS2, MINDY4, MIPEP, MIS18BP1, MKI67, MMP24, MMS22L, MNX1, MOB3B, MOB4, MORC4, MPHOSPH10, MPHOSPH8,
MPZ, MRAP2, MRE11, MRFAP1L1, MRM2, MRPL1, MRPL11, MRPL12, MRPL16, MRPL20, MRPL3, MRPL35, MRPL40, MRPL57, MRPL58, MRPL9, MRPS16, MRPS17, MRPS31, MRPS9, MRTO4, MSH3, MSI2, MT1E, MT2A,
MTA2, MTA3, MTBP, MTCL2, MTHFD1, MTMR12, MTNAP1, MTOR, MTRES1, MTRR, MYB, MYC, MYCBP, MYEF2, MYO10, MYO1E, MYO5C, MYOM3, MYORG, MYRFL, MYSM1, NAB1, NACC2, NAE1, NAT10,
NCBP1, NCBP3, NCOA5, NDC1, NDC80, NDUFA5, NDUFB9, NDUFC2, NDUFS5, NEB, NECTIN3, NEDD4L, NEK1, NEK2, NEK3, NEMF, NEU3, NEURL1, NEUROG3, NFATC3, NFYB, NFYC, NHS, NHSL1, NIFK,
NIP7, NIPAL1, NIPSNAP1, NKAPD1, NLE1, NLN, NLRP3, NME1, NMUR2, NNMT, NOC3L, NOL10, NOL11, NOL6, NOL8, NOLC1, NOP14, NOP56, NOP58, NOPCHAP1, NOSTRIN, NOX1, NRAS, NRDE2, NREP,
NRF1, NSD1, NSD2, NSUN2, NSUN6, NT5E, NTPCR, NUBPL, NUCKS1, NUDT16, NUDT21, NUDT4, NUDT4B, NUDT9, NUF2, NUFIP1, NUP107, NUP155, NUP160, NUP35, NUP50, NUP54, NVL, NWD2, NXF1,
OBI1, OCIAD1, ODF2, ODF2L, OGFOD1, OGFOD3, OIP5, ONECUT2, OR4F17, OR51E1, OR8B8, ORC4, ORC5, ORMDL1, OSR1, OTUD6B, OTULINL, P3H2, PA2G4, PACRGL, PAFAH2, PAG1, PAICS, PAK1IP1, PANK2,
PAPOLA, PAPSS2, PAQR4, PARN, PARP1, PARPBP, PARVA, PAX4, PBDC1, PBLD, PBRM1, PBX1, PCBD2, PCF11, PCMTD2, PCNX4, PDAP1, PDCD11, PDE12, PDE7A, PDHA1, PDPK1, PDPR, PDSS1, PDZK1,
PEBP1, PER2, PGAM5, PGBD2, PGGT1B, PHACTR4, PHAX, PHF10, PHF14, PHF19, PHF20L1, PHF6, PHKB, PHLDB1, PHLPP2, PIF1, PIGN, PIGW, PIH1D2, PIK3C2B, PIK3R1, PIMREG, PITHD1, PITRM1, PKDCC,
PKP2, PLA2R1, PLAGL2, PLBD1, PLCB1, PLEKHA5, PLEKHA6, PLEKHB1, PLEKHF2, PLEKHG4, PLK1, PLK2, PLXNA1, PM20D2, PMEL, PMEPA1, PMS1, PMS2, PNO1, PNRC2, POC1B-GALNT4, POC5, POF1B, POFUT1, POGK,
POGLUT1, POLDIP2, POLE2, POLE3, POLK, POLR1A, POLR1B, POLR1E, POLR1F, POLR1G, POLR2D, POLR2G, POLR2K, POLR2M, POLR3B, POLR3C, POLR3F, POLR3H, PON1, PON2, PON3, POU2AF1, POU2AF2, POU2AF3, PPFIBP1,
PPFIBP2, PPHLN1, PPID, PPIL1, PPIP5K1, PPIP5K2, PPP1R10, PPP1R1B, PPP2R5E, PPP3CB, PPP4R3B, PPP6R3, PPRC1, PPT1, PRC1, PRDM5, PRDX3, PRELID1, PRELID2, PRICKLE1, PRIM1, PRKAA1, PRKACB, PRKAR2A, PRKCSH,
PRKDC, PRKRIP1, PRMT5, PROC, PROM1, PROSER1, PRPF19, PRPF3, PRPF31, PRPF38B, PRPF40A, PRPF6, PRPS1L1, PRR11, PRTFDC1, PSIP1, PSMD5, PSME3, PSMG1, PSPC1, PSPH, PSRC1, PTCD3, PTDSS1, PTGR3,
PTGS2, PTPN13, PTPN18, PTPN21, PTPN4, PTPRB, PTPRU, PTTG1, PUM3, PUS1, PUS7, PUS7L, PWP1, PYDC1, PYGL, PYROXD1, QNG1, QPRT, QSER1, QTRT2, RAB33B, RAB35, RAB7B, RABL2B, RACGAP1,
RAD17, RAD50, RAD51AP1, RAD51C, RAD51D, RALGAPA2, RAMP1, RAN, RANBP1, RARRES2, RASD1, RASGRF2, RASL11A, RB1, RBBP9, RBL1, RBM12, RBM22, RBM3, RBM4, RBM45, RBM4B, RBM8A, RBMXL1, RC3H2,
RCAN2, RCBTB2, RCC1, REEP5, REG4, REV3L, REXO4, RFC2, RFC3, RFX5, RFXAP, RGMB, RGS2, RHOBTB3, RHOU, RIDA, RILPL2, RIN2, RIOK1, RIOX2, RIPK1, RIPOR2, RMDN1, RMDN2, RMP64,
RNASE7, RNASEH1, RNASEH2B, RNF144B, ROCK2, RORA, RP9, RPAP2, RPAP3, RPGRIP1L, RPL6, RPL7L1, RRN3, RRP15, RRS1, RSL1D1, RUVBL1, RUVBL2, RWDD2B, RYBP, SAAL1, SACK1B, SACK1D, SACK1H, SACS,
SAE1, SAPCD2, SBDS, SBSPON, SCAF8, SCFD2, SCLT1, SCO1, SCRN1, SCYL3, SDAD1, SDHAF3, SDR42E1, SEC23IP, SEH1L, SEMA3C, SENP6, SEPHS1, SEPTIN11, SERBP1, SERP2, SERPINA2, SERPINA6, SERPINB1, SERPINH1,
SESN1, SET, SETD6, SETMAR, SF1, SF3A3, SF3B4, SFPQ, SFTA2, SFXN2, SFXN4, SGMS2, SGO2, SH2B3, SH2D3A, SH2D4A, SH3BGRL, SHANK2, SHH, SHLD2, SHMT1, SIAE, SIGMAR1, SIPA1L1, SIPA1L2,
SKA1, SKA2, SKA3, SLC12A2, SLC12A8, SLC14A1, SLC16A1, SLC16A7, SLC17A4, SLC1A1, SLC23A3, SLC24A1, SLC25A12, SLC25A15, SLC25A2, SLC25A21, SLC26A2, SLC30A6, SLC30A9, SLC35A1, SLC35A5, SLC35F2, SLC38A11, SLC38A5, SLC43A1,
SLC44A2, SLC44A3, SLC44A5, SLC52A3, SLC5A9, SLC7A11, SLC7A2, SLC7A6, SLC7A7, SLCO2B1, SLITRK6, SLU7, SLX4IP, SMAP2, SMARCA1, SMARCAD1, SMARCC1, SMARCD1, SMARCE1, SMC3, SMC4, SMIM10L1, SMIM15, SMIM3, SMYD2,
SND1, SNF8, SNRNP200, SNRPB2, SNRPC, SNRPD2, SNRPD3, SNRPE, SNRPF, SNX18, SNX19, SORBS2, SORD, SOWAHC, SOX4, SOX9, SP3, SPA17, SPAG1, SPDL1, SPECC1L, SPEF2, SPG11, SPIN3, SPINK4,
SPNS1, SPRED1, SPRED2, SPRY1, SPRY2, SPRY4, SPTLC2, SPTLC3, SREK1IP1, SRP9, SRRT, SRSF1, SRSF10, SRSF2, SRSF3, SRSF6, SRSF7, SRSF8, SS18, SSB, SSBP3, SSRP1, SSTR5, SSX2IP, ST3GAL2,
ST6GAL1, ST6GALNAC1, STAMBPL1, STARD7, STEAP4, STIL, STIM2, STING1, STK38L, STMN1, STMP1, STX19, SUCLG1, SUPT16H, SUPT4H1, SUV39H2, SYCP2, SYK, SYNCRIP, SYT8, SYTL2, SYTL5, TACC1, TACC3, TADA2A,
TAF15, TAF3, TAF9, TAPT1, TARBP1, TAS2R43, TASOR, TBC1D4, TBCD, TBXAS1, TCAF1, TCF12, TCTA, TCTN1, TDG, TEAD1, TEAD2, TEFM, TERF1, TERF2, TESC, TET2, TEX261, TEX9, TFAM,
TFB2M, TFCP2, TFDP1, TFDP2, TGDS, TGFB2, TGFBI, THADA, THAP12, THEM4, THNSL1, THOC1, THYN1, TIGAR, TIMCC, TIMM10, TIMM23, TIMM8B, TIMM9, TIPIN, TIPRL, TLE1, TLN2, TM4SF4, TM7SF3,
TMA16, TMBIM4, TMCO1, TMEM131L, TMEM139, TMEM168, TMEM184A, TMEM185B, TMEM209, TMEM237, TMEM67, TMEM87B, TMPO, TMT1A, TMT1B, TMTC4, TMX3, TMX4, TNFRSF11A, TNFRSF12A, TNFSF13, TNFSF15, TNRC18, TNRC6A, TNS2,
TNS4, TOE1, TOMM40, TOMM5, TOMM70, TOP2A, TOP2B, TOR1A, TOX, TOX3, TP53I3, TP53RK, TPM1, TPM3, TPR, TPX2, TRA2A, TRA2B, TRABD2A, TRAK2, TRAP1, TRDMT1, TRIB1, TRIM10, TRIM24,
TRIM44, TRIM59, TRIM66, TRIP13, TRIP6, TRIT1, TRMT13, TRMT6, TRNT1, TRPA1, TRUB1, TSEN15, TSEN2, TSLIG3B, TSPAN12, TSPAN6, TSR1, TSTD2, TTC12, TTC13, TTC31, TTC5, TTC6, TTPAL, TUBA1B,
TUBB4B, TUBGCP5, TUFM, TWNK, TXLNG, TXNDC9, TXNL4B, TYW1, TYW3, U2SURP, UBA3, UBASH3B, UBE2C, UBE2E1, UBE2E3, UBE2K, UBE2N, UBE2Q2, UBE2S, UBE3A, UBIAD1, UBLCP1, UBP1, UBR3, UBTF,
UBXN11, UBXN2B, UBXN8, UCHL5, UGT2B15, UGT2B7, UHRF1, UMPS, UNC119B, UNC13D, UNC93A, UNG, UPF3A, UPF3B, UPK3B, URB1, URB2, URGCP, UROS, USP1, USP13, USP24, USP33, USP38, USP40,
UTP14A, UTP20, UTP23, UTP25, UTP4, UTP6, VANGL1, VAPB, VIL1, VKORC1L1, VMP1, VPS13B, VPS36, VRTN, VSIG2, VTA1, VWA2, VWA8, WASHC5, WBP4, WDR12, WDR3, WDR31, WDR35, WDR36,
WDR4, WDR43, WDR46, WDR5, WDR53, WDR73, WDR74, WDR75, WNK4, WNT11, WRNIP1, WWC1, XPA, XPO1, XPO4, XRCC5, XTBD1, YAE1, YTHDC2, YTHDF3, YWHAB, YWHAH, ZBED1, ZBED3, ZBED8L,
ZBTB12, ZBTB2, ZBTB24, ZBTB35, ZBTB38, ZC3H14, ZC3H4, ZC3H7B, ZC3H8, ZCCHC3, ZCCHC8, ZFP62, ZFTA, ZFYVE16, ZFYVE9, ZKSCAN5, ZMPSTE24, ZMYM4, ZMYND11, ZNF124, ZNF146, ZNF148, ZNF169, ZNF180, ZNF195,
ZNF202, ZNF207, ZNF215, ZNF22, ZNF235, ZNF239, ZNF268, ZNF280D, ZNF302, ZNF326, ZNF33B, ZNF346, ZNF37A, ZNF41, ZNF45, ZNF473, ZNF480, ZNF512, ZNF518A, ZNF532, ZNF544, ZNF547, ZNF551, ZNF552, ZNF587B,
ZNF594, ZNF613, ZNF614, ZNF618, ZNF629, ZNF638, ZNF644, ZNF655, ZNF674, ZNF69, ZNF770, ZNF776, ZNF780B, ZNF782, ZNF81, ZNF844, ZNF860, ZNF888, ZNHIT6, ZRANB3, ZWINT, ZZZ3
